Organism: Homo sapiens
Source: Enrichr library LINCS L1000 Chem Pert Consensus Sigs
Set type: genes differentially expressed after treatment with a drug or compound
Resource: https://maayanlab.cloud/sigcom-lincs/#/Download

Up-regulated or higher (248):
ELF5 CCR2 HNMT CXCL13 CTSW CHEK2 NCAPG2 NOL4 WNT5A RNF128 LRP8 PTGER4 DUSP6 GTF2I NEDD4L CHL1 ARL5A GRHL2 FARP1 KLRC3 ABHD2 PLXNA1 MAST2 SHROOM2 OTULINL
ERBB3 ZMYND11 TARP OSMR PRKCA ENC1 EIF1AY TNS3 PRTN3 GPI TOX3 SLC20A1 ZMYM2 EPN2 WNK1 ZBTB18 ETV1 PLK1 CITED2 ST14 ASRGL1 PTPRO IL17RB ARHGAP22 ADAP1
LY75 SUV39H1 SQLE RAB11FIP1 CANT1 SORL1 ITGAV GSPT2 CPD ADO BEX3 TNFRSF21 PPP2R2B NKG7 MMP9 COQ8A PLXNB2 DIO1 OSBPL3 CTSZ CORO1B ATP6AP1 KMT5B DENND1B CHI3L1
HACD3 NDRG1 CDC50A CTSC HSPA8 RPRD1A PLAU DHCR24 INSM1 IGFBP2 PITRM1 MCM10 BIK GPNMB OBSL1 EMP2 UNG THAP12 FGL2 CPVL QPCT PIN1 DDAH1 RPP38 SSB
C7 MFHAS1 GNPTAB CSRP1 PUF60 TFCP2 FBP1 CLU PLPPR1 ESRP2 MSRA CXCL9 PLEKHF2 C2CD2 S100A10 KBTBD11 HLA-DMA UTP3 SYNJ2 ATP6V0E2 PRF1 MAP1S MAFB LUM FLNA
EFEMP1 MRPS2 EIF4G1 HIPK3 ME3 LRBA NNT SERPING1 GALNT3 CLEC10A HIP1 SPR WDR7 LTBP3 IL1R1 DNTTIP2 SLIT2 FKBP5 MMP7 MPO ATP9A VCAM1 PAPSS2 SVIL KCTD12
PRPS2 SORBS2 NR1H3 AZU1 TOB1 MAP3K5 KCNN4 YLPM1 TSPAN4 LPCAT1 HAT1 CH25H ELANE MICALL2 CST3 STK39 PPL HPRT1 TUBA4A RAB31 VDR CBX6 MKI67 EPB41L3 RFC2
CNR1 RHBDF1 PIK3CB MARCO CRYBG1 SATB2 LMAN1 PAH TNFAIP2 SULF1 ZCCHC24 TFEC TXNDC9 SPATA20 C1RL FOXC1 MS4A6A NACC2 CD302 C1R STIP1 NFATC3 ESYT1 PBX3 EMILIN1
RPS4Y1 SLC4A4 SCRIB ZNF24 STUB1 ITGBL1 CACNA1D ODAM TNFSF13 P4HTM ATP6V1B2 CDS1 STARD7 FCER1A PSAP SCARB2 CPT1A UBE2S MSL1 WEE1 TBCB ATAD2 ZBTB16 DEPTOR STEAP3
IMP4 KDM5D ABCC3 SYBU ZCCHC2 FBXL14 TM4SF1 CST7 GZMB CLIP3 DALRD3 MYO6 PFKP IARS2 DSP GZMK JADE2 NOTCH2 PRKCH CCL5 SLAMF8 IFI30 TSPAN8

Down-regulated or lower (242):
ABCA5, ACADM, ACKR3, ADAMTS5, ADGRG2, ADH5, ADIRF, ADM, ADRB2, AFP, AHNAK2, AKAP12, AKR1B10, AKR1C3, ALDH1A1, ALDH1A2, ANXA1, AP3S1, ARHGAP29, ARMCX2, ARMCX3, ASNS, ATF3, ATP1A2, ATP6V1D,
ATP8B1, BANK1, BDH2, BET1, BLVRB, CA12, CAPRIN2, CAV1, CAV2, CCNB1IP1, CCR7, CD19, CD200, CD248, CD320, CD36, CD38, CD48, CD69, CHAC1, CLEC2B, CLK4, CNN3, COG5, COL15A1,
CPE, CPNE1, CRABP2, CSRP2, CSTA, CTH, DDIT3, DDX60, DKK1, DLD, DLK1, DYNLT1, ECM1, EFNB2, EGFL6, EGLN3, EIF1B, EIF2S2, EIF5A, ELOVL5, EMX2, ENPEP, F2RL1, F3, FABP5,
FBN2, FBXW12, FCMR, FEZ1, FGF13, FHL1, FKBP1B, FLT1, FN1, FOXN3, FRZB, FST, GJA1, GNG11, GOLT1B, GPER1, GPX1, GRK5, GULP1, HAUS2, HEY1, HEY2, HILPDA, HLA-DQA1, HSD17B7,
HSPB8, ICAM2, ID1, ID3, IFI27, IFI44, IFI44L, IFI6, IFIT1, IFIT3, IFITM1, IFRD1, IGF1, IKZF1, IMPDH2, INAVA, IRF9, ISG15, ISG20, ITM2A, JCHAIN, KLHDC2, KRT14, KRT5, KRT6A,
KRT6B, LAMP5, LCN2, LGALS1, LPAR1, LRRC17, LSM5, MAMLD1, MAT2B, MB, MEF2C, MEIS1, MFAP2, MFAP5, MME, MMP1, MMP10, MSMB, MSX1, MTUS1, MX1, NDUFB1, NDUFS4, NPIPB3, NR3C1,
NRN1, NUP107, NUP85, OAS1, OAS2, OAS3, OLFM4, OLFML2A, OSR2, OXA1L, PCOLCE2, PCP4, PDE8A, PDGFD, PECR, PEG10, PEG3, PELI1, PGF, PIGR, PIP, PIP5K1B, PLA1A, PLAC8, PLPP1,
POU2AF1, PPOX, PRPF4, PSMB9, PSMD10, PTHLH, PTN, RAB8A, RAPGEF2, REXO2, RGCC, RGS5, RNASET2, RPIA, RPL36, RRAGD, RRAS2, RSAD2, S100P, SCG5, SCGB1D2, SCGB2A1, SCGB2A2, SCNN1A, SEMA6A,
SERPINB2, SERPINB9, SGCE, SH3BGR, SH3BGRL, SLC16A1, SLC27A3, SLC39A8, SLC3A2, SLC6A8, SLPI, SMC6, SNAI2, SPARCL1, SPON1, SRGN, SSBP2, SSR3, STOM, TCEA1, TCF4, TCF7, TCL1A, TFF1, TFPI2,
TIMM9, TMEM140, TRIP6, TSPAN12, TSPAN7, TUBB2A, TWIST1, USP3, VLDLR, VPS35, VWF, WASHC4, ZFP36L1, ZHX2, ZNF160, ZNF423, ZNF721

Set: Todralazine
